# MGS95 Murine soleus kyBackground v WildType PMID 15036332

Organism: Mus musculus
Source: Enrichr library SysMyo Muscle Gene Sets
Set type: genes differentially expressed in disease samples or models against controls
Resource: http://sys-myo.rhcloud.com/

Up-regulated or higher (20):
- Tnfsf11 (tumor necrosis factor (ligand) superfamily, member 11)
- Kcna4 (potassium voltage-gated channel, shaker-related subfamily, member 4)
- Rps12-ps3 (ribosomal protein S12, pseudogene 3)
- Ucp1 (uncoupling protein 1 (mitochondrial, proton carrier))
- Rps12 (ribosomal protein S12)
- Ankrd1 (ankyrin repeat domain 1)
- Esm1 (endothelial cell-specific molecule 1)
- Ankrd2 (ankyrin repeat domain 2)
- Mgp (matrix Gla protein)
- Thbs1 (thrombospondin 1)
- Ucp2 (uncoupling protein 2 (mitochondrial, proton carrier))
- C3 (complement component 3)
- Mb (myoglobin)
- Rps12l1 (ribosomal protein S12-like 1)
- Nkx2-2 (NK2 homeobox 2)
- Tnfrsf12a (tumor necrosis factor receptor superfamily, member 12a)
- Scnn1a (sodium channel, nonvoltage-gated 1 alpha)
- Adipoq (adiponectin, C1Q and collagen domain containing)
- Csrp3 (cysteine and glycine-rich protein 3)
- Mtx2 (metaxin 2)

Study: PMID:15036332
